Gene list: CPC006 SNGM 6H-emetine dihydrochloride hydrate (74)-0.63
Species: Homo sapiens
Database: Enrichr library LINCS L1000 Chem Pert
Set type: genes differentially expressed after treatment with a drug or compound
Resource: https://clue.io/

Up-regulated or higher (63):
HAO2, TCF3, CLCA2, CNNM1, EMC7, HTATSF1, USP6NL, TOMM70, HTR3A, DDX28, C11orf71, EXTL1, TFAP2A, BTG3, JADE2, CALU, CCL5, CACNG4, CAMSAP1, NRIP1, CPS1-IT1, BCR, ERAP1, EZH2, DPP6,
DR1, HCG4B, DSCC1, GNAS, NUDT21, HOMER2, BID, SLITRK2, TIMM9, CLDN11, BRCA2, TNIP1, EHMT1, BLVRA, MRPS2, RAB3GAP2, CLDN7, AMBN, KIF14, BTN2A2, ITCH, RNF167, HOXA10, PRCP, BCAN,
SLF2, CASKIN2, NOX4, LPGAT1, HSF1, TIMP2, ARFRP1, STUB1, CACNG5, CCDC59, CYB561, AKR1C1, FMO2

Down-regulated or lower (165):
CEP72, GAPDH, LRTM1, ENSA, SEC61A2, PRAF2, PRX, ST3GAL6, CENPC, COL4A3, IPO9, DPF2, NPEPL1, RFPL2, NPY, DUSP7, EML3, CTSD, ATP6V1G1, SLC3A2, ASPN, CDH15, NR2F6, CDC42, PRPF4,
FRS3, RFC5, GRM4, PYY, XK, CPA2, SIKE1, PPP1R14B, NAV2, HFE, DTNA, ANGEL2, DHTKD1, CDC25B, IQGAP1, APBB2, KIAA0485, HAVCR1, LDLR, KLHL20, CHST5, GLRX, INPP5B, H2BC8, HSP90B1,
ADAM11, NPAS2, PPIA, JMJD7, RPA1, HTR5A, PDE4DIP, ASAH1, PMPCA, SPPL2B, ANK1, RGS5, SLC30A10, GID8, CDKL3, RELB, PKLR, SOD2, CRY2, CALD1, ERC2, SLC22A1, WSB2, EHD2, ALOX5AP,
DNMT1, SPINK2, KERA, CCKBR, ERG28, GLP2R, IDUA, ADAM28, IGHM, GDI2, PTPRA, PLXNB1, BCKDHB, SLC29A1, CEP68, PLPBP, PPFIBP2, KCNJ5, TAF6, P2RY2, ANXA2P2, ZNF586, PLXNA1, THAP12, SOX11,
NCKAP1, CDC16, IL22RA1, CUL9, HESX1, MFNG, APEH, IL27RA, RREB1, IQGAP2, RPL18, OLFML2B, INO80B, NPBWR2, SNTB2, MYCBP2, RFX1, PPP1R12B, DICER1, LYST, EDA2R, BABAM2, SFRP1, RARB, XRCC4,
MMP1, AKAP13, KCNQ2, BCL10, PCMT1, BAG3, ABR, SLC27A3, CRTAP, C5, MAPKAPK5-AS1, MTHFD2, DEFB1, CFAP410, CLU, ADD3, CYP3A4, EPS8, REEP4, HSPH1, PVR, CAPN9, CD55, DNAJC9, TRAP1,
SERPINB13, ZBTB24, DTNB, ATP8B2, ALDH18A1, SMARCD2, PGRMC1, WNT7A, MSX1, ZKSCAN4, SATB1, EPOR, CRTC3, MIA2, PPP1CA
